Organism: Homo sapiens
Source: Enrichr library LINCS L1000 Chem Pert
Set type: genes differentially expressed after treatment with a drug or compound
Resource: https://clue.io/

Up-regulated or higher (50):
ADH5 AKT1 ALPG ANKRD2 APOE ARHGDIB ARTN ASB1 ASCL1 ATP5MJ BAD C1QB CCDC144A CCR3 CD86 CDC14B CDK2 CDKN2D CEP104 CHIC2 CHRDL1 CIAO3 DDR2 ENPP1 EPAS1
ERG FUBP1 GFI1B GNB5 GPATCH3 GPER1 GPRASP3 H2AC8 HLA-DRA HROB HSD17B11 IPO9 LAGE3 MELK MSH6 NOTCH1 OXCT1 PLS1 PSME2 RPN1 SNCA STAT5B STX1A TMEM230 ZC2HC1C

Down-regulated or lower (6):
CCDC85B COPB2 SRC PPAN GRB10 DLEC1

Gene set: CPC019 VCAP 24H-BRD-K58479490-10.0
